Organism: Homo sapiens
Source: Harmonizome dataset GEO Signatures of Differentially Expressed Genes for Viral Infections
Set type: virus perturbation
Association: gene-virus associations by differential expression of gene following viral infection
Measurement: gene expression by microarray

Increased expression (300):
MAD2L2, ACTN1, FCF1, PREB, BCL2L1, MAP3K14, CHMP4B, MITD1, NAMPT, PPP2R2D, G3BP2, GOLPH3, DUSP28, SCYL2, RTP4, IFI44, RWDD1, MYD88, NFKBIB, C6orf47, PNPT1, MPHOSPH10, ZBTB7A, USP16, FHL2,
CCNYL1, PLA1A, FMR1, CWC27, RIGI, ST7L, CXCL3, SLC35B1, RASL10B, SMC1B, TTLL11, LDLR, SERINC2, GCA, RNF126, MFAP3, CPSF4L, MOCOS, NSF, TENT5A, TLX1, XAF1, EIF2AK2, BCL2A1, PRSS27,
GPATCH4, ANXA7, TOR1AIP2, NFIL3, P2RY13, HDAC6, CARS1, USP25, INF2, RIOK3, MIA3, SACK1H, IFIT2, SLC6A14, CTPS1, CLDN4, PGK1, SP110, HMOX1, SDE2, GFAP, SRP54, TRIM15, IFITM3, LRP1,
TMEM128, TCFL5, ARL6IP4, EPPK1, SUV39H2, AP4E1, USP18, ADAMTS15, VMA12, PSMA3, IFIH1, PTPN14, LGALS3BP, KRT7, ADGRB1, LENG1, KMT5A, CDKN2D, TRIM25, IFIT1B, TMA16, SNAP29, SPRYD7, GTF2F2, RNF31,
OAS3, UBQLN1, CMPK2, LY6E, KCNT1, COX18, HNRNPAB, ADAR, TRMT6, AKR1B10, BIN3, APOD, TINF2, CDKN1A, IRF9, POLR1A, HSPB1, ACSL6, TGM1, TMEM37, UBA7, HERC6, CGN, LAP3, LOX,
EHD1, TRIOBP, GPR84, BAIAP2, PSMD7, NAA20, SCNN1G, RIN1, DRAP1, RNF144B, PLIN2, SOCS6, MYOF, PSMA2, PARP14, MRPL52, S100A6, PARP12, FCGR1A, ZC3HAV1, MICALL1, SAA1, MPZL2, GCM1, OSGIN1,
OGFRL1, B4GALT5, ALG5, METTL6, MTHFR, TIMELESS, RABEPK, SH2D5, NMI, SYT8, TMEM87B, ROBO3, RAB10, SGCB, PAK3, PLEKHA4, NOP14, C3orf52, USP42, CNGB3, DAXX, F3, TNF, MLKL, TNIP3,
IPPK, HMGXB3, FXYD5, WDR43, PTTG1IP, YARS1, YTHDF2, PLK3, TIFA, ASB13, APOL2, LSM11, DCUN1D3, CCDC68, PA2G4, CCL2, TWF1, MBNL3, ME3, VSTM4, ZFAND3, TENT5B, TPRKB, SNX10, TENT4A,
DAB2, ARFGEF2, FBP2, CD302, TSPAN5, RBBP8, UBE2D3, TICRR, PSMC5, TOR3A, PSME2, XDH, TPST2, FSTL3, TMEM171, REG4, SRC, RIPK1, RHOC, VWCE, MTNR1A, DCP2, SIK3, CCND2, TAMM41,
YWHAB, DDX21, EIF1AX, SESN2, CSF1, CA13, MAP4K4, MAB21L1, RELB, GFPT2, ADAM17, FUT4, SOD2, DNAJB11, DNAJB9, CSTF3, CEBPD, SCFD1, HLA-A, GON4L, DEK, GTF2F1, PUS7L, SLFN13, PSAT1,
PSAPL1, ALOXE3, PARP9, SLC49A3, POP1, SERINC3, RBKS, EPHA2, MARK1, CYB561, LPAR1, SHISA5, CDK11A, AKIRIN1, DCX, FAM241A, KLHL15, PTPRH, MYO5B, STARD5, ISG15, HHIPL1, IDNK, CLIP4, KCTD5,
RNF213, DHX58, DOCK5, ASNS, NUS1, CFB, DNAJC13, TMEM248, SLFN5, ZMYND15, NT5C3A, FBL, TRIM6, STRA8, PCP4, PTRH1, CTSH, BTBD17, LMO4, UNCX, ATF4, TMEM216, FKBP5, AZI2, CRISPLD2

Decreased expression (300):
LOC728392, CPXM2, GPRASP1, CASD1, SLC38A5, SLC45A4, ARSA, GLT8D2, SMPDL3A, MYH3, APC, EEIG1, RPL22, BACE1, CD2, COPZ2, FANCB, IKZF3, PBRM1, TMEM135, SEC63, LIFR, FAU, PLXDC2, PRKG1,
NFIB, FTO, VAMP4, LEPR, LRRN3, CAPN7, ZMAT1, PPP2R2B, ENTREP1, CAB39L, ATR, SPECC1L, THTPA, NIPA1, TYW1, CYBRD1, PCLO, TTC3, LRRN2, PEBP1, ARL3, NUAK1, SAMD12, ATP5F1C, NDRG3,
HMCN1, MMRN2, HLA-DOB, DPP8, NCALD, FBXO3, SKAP2, MRPS31, BRAF, GPLD1, ATRN, MAPK3, PRKRA, BLOC1S5, RPL17, PRRG1, RAP2A, MBTPS1, SLC30A9, COLEC10, ATP2C1, TFR2, SLIT2, CXXC4, TIE1,
CPSF6, IDS, DPPA5, CCDC136, CACNA2D1, SALL2, ARMCX1, CFAP20DC, ZNF546, CAPRIN2, CUL9, IGSF10, PAMR1, AFG1L, LAMA2, G6PC3, PPP4R4, PALS1, CD247, CDKL5, SIRT7, SEC22C, MYO9A, RAMAC, ITPR1,
SVIP, NFS1, PRKN, MINDY2, SLC30A7, ZIK1, NECTIN3, IPMK, COL4A6, SGSH, SEL1L, LZTR1, ANAPC1, TBX6, FAT4, ICA1, MYO1D, FGF16, PALLD, ZFP69, GID4, RPL13A, ZNRF3, ARAP2, NFATC2,
SLC26A11, ATPAF1, VPS13A, OTC, SMARCA1, RYR2, MOB4, SNX13, ZNF518B, TRMT112, TNFRSF19, NGRN, NAXE, REPS2, IQCH, IRF2BP2, DGKB, AKAP11, STK25, ANTXR2, BACE2, TACR3, NAALAD2, GYG1, LMBRD1,
EMCN, SPG7, HLA-DRB5, ASB15, MARCHF8, LTN1, PHKB, RBP1, C1orf35, CBX6, RPS6KA6, PPP1R37, TMEM150A, ST6GALNAC3, CST3, SEC22A, PCDHGA9, RHOA, MATN4, EPHA7, CAND1, L3MBTL3, CADM1, ANTXR1, ZNF521,
TBC1D9B, ANAPC13, RPL23, AVEN, CNTN1, PBX1, PPP1R14C, RNF141, TUBGCP3, CCNDBP1, TRIM33, NOL7, MRPL11, TXNDC16, PKIG, CNPY2, SNRNP48, DTD1, DDR2, CFAP68, KLF12, ULK2, TWSG1, ZNF267, RPL10,
GLRX3, QPCT, RSF1, SH3BGRL, ST8SIA4, ELK3, ATP5PF, TRIM35, UBE2V2, MSRB2, AHR, RPL27A, TMEM123, ABCA5, ZMYM3, MYO6, BANF1, PDGFA, MFSD1, FBXO10, FAM149A, UHRF2, TMEM81, ZFR2, SUCLG2,
SEMA6A, ASNSD1, EFNA1, TDRD3, ARMC10, MME, RABEP2, RDH5, SPPL3, SDF2, TEX55, C1orf216, PTS, MAGED1, ADRB1, PRDM6, VWA8, KIAA0825, SON, SATB1, IGFBP7, UNC13B, BMX, PGRMC1, PMP22,
ARHGAP20, MAP2K6, RCN2, PDZK1IP1, NALCN, HLTF, ADGRG6, SLC35F3, ITGA1, CD207, FCHSD2, AS3MT, PRICKLE1, TSC2, HLA-DQA1, MBOAT2, SLC25A17, PAICS, CDC5L, CARF, GPR174, MAGI3, TJP1, RFC1, PRCP,
RFTN2, PXDN, ELFN1, ST8SIA6, PCDH12, BICC1, RPS11, DMD, TTL, STMN2, NIPAL2, OSBPL6, MAMDC2, C3orf70, RALBP1, PFKFB4, NPDC1, ZNF519, FOXO1, LARP6, NXT2, ECM2, NUP210, CNRIP1, METAP1D

Gene set: SARS-CoV MA15_Day2_None_GSE49263
Study: GSE49263
Link: http://www.ncbi.nlm.nih.gov/geo/query/acc.cgi?acc=GSE49263
